# GSE149264,GSE149267_2_v_1_trp53_mouse

Organism: Mus musculus (genes given as human orthologs)
Source: Harmonizome dataset RummaGEO Gene Perturbation Signatures
Set type: gene perturbation
Association: gene-gene perturbation associations by differential expression of genes across RNA-seq samples from NCBI GEO
Measurement: gene expression by RNA-seq

wt egg rep ii mouse vs trp53 mz ko late 2 cell rep embryo tag mouse (RummaGEO, )

Increased expression (747):
IKBKG, CRYBG2, PRNP, RAB5A, KCNK6, SNRPC, SLC1A5, RPL36AL, HAUS2, MRPL51, EML3, RPRD1B, RPL22L1, C22orf39, DNPH1, SSBP1, DARS2, SLC4A11, ATP5IF1, SMAD9, GMEB2, NOTUM, CRTAP, DLG3, IMP3,
TEAD4, SOX12, ZC3H12A, RNF125, LY96, BCL2L14, TMEM177, PPIE, CHCHD4, RUNDC1, DUSP5, NME4, BHMT, INO80C, CD52, BRMS1, ITGAE, FLVCR2, UCK1, IVNS1ABP, MRM3, LGALS2, PLCD4, ADORA3, ZNF281,
HK1, CAB39, LFNG, SPATA25, C21orf58, RPS10, NLRX1, LRRC15, CNDP2, IRF9, MYORG, C6orf132, NPHS1, EIF3A, PARP10, SLC19A3, NANOS3, STMN3, ARHGAP11A, MGAT3, PSMB10, MIXL1, APRT, SYNGR1, L2HGDH,
NUDT4, METTL2A, DPPA2, NYAP1, COLGALT2, EMP3, RCN3, ADI1, COX7A1, ADAM33, MTA2, C18orf32, ACAD8, SLC13A2, F11R, VPS18, SUPT20H, CFAP157, RPL28, TTLL9, CDC42EP5, UQCC3, MTCL1, CLIC1, TRAF2,
DEDD2, NR1H3, WIPF1, INTS7, BBS1, CBX8, STK17B, EMC3, PRKCQ, TMED5, MMP19, FXYD5, CREBL2, SP4, FLVCR1, LBHD1, SLC27A4, SLC35D1, C9orf50, ACCS, SPATA33, RAB19, CCNE1, MFSD12, SLC15A1,
TATDN1, PLAAT3, PMM1, NCBP2AS2, RPUSD2, ESF1, LST1, ANKRD35, RPS16, SPRYD4, RPS28, EI24, KLF5, SMTN, CREB3L3, HHIPL1, TMEM18, SLC27A5, RABEP2, PRKCG, PHYHD1, CUEDC2, SMIM13, FAM110D, RILPL2,
CREBRF, RANBP2, KNOP1, RNF7, COA6, POLDIP3, DKKL1, IGF2BP1, TOP6BL, ADAT3, ARPC1A, RFLNB, PPM1A, NUFIP1, PDF, SIGIRR, BLOC1S2, SARDH, MYC, HAUS6, MAFF, EEF1AKMT1, ART3, STAM2, SET,
FAM43B, ID4, CPNE8, NCBP1, GTF3C5, RPS17, TRMT61A, FAM174C, TTC16, MTRR, ELOA, TMEM120A, FUT9, FLYWCH2, RPP25, MED29, PRXL2B, FZD9, SLC1A1, RPL4, D2HGDH, CGGBP1, DHX37, SLC25A43, EIF1AD,
TCP1, IRAK2, ISG20L2, SOWAHC, SLC12A2, IGFBP2, STAC2, IQCF1, NPR1, RASL11A, SULT2B1, STK16, YARS2, DDX20, GPX7, GTF2IRD2, SLC1A4, DDX43, CLPX, TOMM70, TMEM167B, MRPS6, APELA, URM1, SGK3,
ARHGEF19, SPHK1, LAMC3, SLC5A11, TCF19, DDX21, GPD1L, USP53, HSPBP1, YME1L1, RPL7, CACNB1, ZNF660, M6PR, WDR77, B3GALT4, ASPG, NTAQ1, FBLN1, CST7, BZW1, RSL24D1, LCK, TMCO2, P3H4,
JADE1, RPS24, ATP6V0E1, LRRC2, GIP, CATSPERG, DUSP26, ADSL, PFDN6, RAB39A, C9orf40, KLB, CELA2A, DPM1, CIITA, PIN1, CCHCR1, AVPI1, RPRD1A, SRSF6, EIF6, POLR2E, KLF9, ERLN, SLC2A8,
UBXN1, EXOC8, ANAPC2, UAP1L1, S100A13, CASC3, BTBD18, BAMBI, KANK4, ESRRA, PKN3, DISP3, UBL7, NIPAL1, HEXIM1, RPL6, PPM1N, ADCY7, EDC3, YWHAQ, EID2, PSMB7, FOXR1, RWDD4, TMPRSS9,
NKAPL, TNFRSF12A, FAM32A, CHEK2, SLC25A41, CCL24, NOL12, TSPAN4, BRAT1, MOCS3, MCTS2, TMEM50B, TAGLN2, CCT6A, LRRC3, DUSP28, PLTP, WAS, TRUB2, PAK2, ETF1, HPDL, SIX4, C17orf75, TRAPPC4,
TP53BP2, DNAJC12, MOGAT1, ZNF707, GTF2F1, RPS26, CHRNA10, CRIPTO, CALHM6, ODC1, PLCD3, OR4D5, SNN, WRAP53, PAFAH1B2, WIPI2, CTSZ, FAM89B, PITPNM1, MEI1, RPL12, NPL, BAG3, DOK3, SMPDL3B,
TBXA2R, LMOD1, DNAH3, SERPING1, SKA1, CRYGS, NHSL3, MAP1LC3A, PPP1R16A, NUDT21, EMG1, TMEM130, ZNF239, ZNF518B, MGAT2, TSR2, CRELD1, GM2A, MTX2, IL40, C12orf43, GON7, FAM167B, ZNF446, RPS29,
RGS16, TMC8, PIWIL2, FCGRT, MTNR1B, TERB2, SHISAL2B, KTI12, KBTBD2, BMP8B, NFE2, RPL35, ATXN7L3, IPO5, KCTD14, CCDC40, TMEM63A, SNX5, WTIP, TMEM145, EEF1A1, EVA1A, ZMAT3, DNASE2, CD2BP2,
HESX1, MSANTD7, WDR18, ALLC, GMPR2, RFPL4B, PFAS, WDR4, SEPTIN4, IRGQ, KCTD4, NEURL2, TOMM5, TCF23, ACTN2, PROSER2, GRAMD1B, RAB20, ITGB7, TMEM40, PRTN3, L1TD1, IFI27L2, SRSF10, FOXE1,
SLC25A10, IER5, LINC02560, DHPS, RANGAP1, STAB1, ENTPD2, PAPOLB, NDUFS8, FOLR1, RAB43, NR2C2, SNRPD2, TOR1AIP2, MRPS30, PTPMT1, TLCD4, RPL18A, BCKDHA, PSAT1, GABPB2, CYP17A1, ANTXR1, AMHR2, EIF3F,
RPL21, TLCD3B, GUCA1A, APOM, YARS1, AGRP, MAP3K3, PHKG2, MAN2A2, CXCL9, GNB1L, IRAK3, ITFG2, RPS27A, RPL7L1, RBM41, CACNA1A, PNLIP, PURB, ZFYVE27, KLRG2, YRDC, RASSF7, SVEP1, KDM5A,
COLGALT1, P2RX7, ACOT13, PLAC9, MMP25, OVOL2, SPATA31F1, RPL3L, DNAJB9, SPIB, SLC34A2, STPG4, INKA1, RPS25, C1orf115, RAB42, RAB24, FICD, RPS15, PMPCB, PITPNB, AGMAT, FEZ1, CTCFL, PELI3,
RPL10L, PMPCA, RNF11, C1QTNF4, MAIP1, NOP16, RENBP, CLDN5, C11orf98, TFG, SAXO5, PGP, BHMT2, CFAP126, ULK1, IRS2, AKAP8, RASGRP4, TEDC1, CBX3, LIME1, PTTG1IP, PNOC, HCRT, FGF4,
ACADS, TNFRSF13B, ZNRD2, MPPE1, SNAPC5, RUVBL1, ACP7, BCDIN3D, SMIM40, ZMYND12, BEND3, TTLL6, EHD2, L1CAM, RPS21, MARVELD1, MRTO4, BAG1, CENPT, BRI3BP, CLDN6, PTPN1, POLR1E, LAT, OCM,
CRABP1, TUBGCP6, TMEM217B, SLC39A14, CSGALNACT2, RASL10A, CHCT1, BORCS6, SAPCD2, GORASP1, TCP11, HCN4, ZNF32, B4GALNT1, LUC7L2, LRRC39, GLOD5, RPS23, TOMM6, XPOT, PDE6G, P4HTM, RAB40C, ATCAY, POLH,
KANK3, SCARF1, PRR13, TRIML2, CMSS1, RPS18, TNFRSF17, CHPT1, RPL7A, DOLK, TRIP13, GPT, RPL8, HKDC1, ANPEP, DGKA, MYL11, TUFM, OTULIN, PLEKHF2, RPL10A, RPS6, NELFE, EIF3M, FANCD2OS,
CAAP1, RHBDL3, UBTFL1, KCNJ5, GPR161, PPCS, TXNL4A, GNA15, MPDU1, GET3, CORO1A, TIMM13, ST3GAL2, TBC1D9, EIF5, COX6A1, SGCE, CAPN1, EXOC3L2, TIPE2, MCL1, PTRH1, FGFR4, MRPS34, B4GALT3,
NMB, GABPA, SGPL1, TMEM150C, MSTO1, SDF4, ETFRF1, FAM76A, THEMIS2, RBM5, SLC2A3, FRAT2, TOMM22, RPL37A, RGS11, ELL2, ADAMTSL4, THY1, QNG1, PRR5, RUNX3, HSD17B14, UNC45B, TRIM25, IFI35,
PWWP3B, MCCC2, TMEM41B, PSME1, C19orf53, GRSF1, DENND2C, RRAS, ZBTB8A, SURF2, HSBP1L1, SH3BP5L, CCT6B, DIS3, TBL2, NIPA2, ANO9, SAT2, DYNC1LI1, CALCOCO2, SPZ1, RPS9, TNNC2, EARS2, IFNGR1,
SLC27A1, SMAD7, RPS20, LTA, IMPDH1, FKBP10, BNIPL, SS18L2, TCHH, CEND1, WHR1, KDM5B, UBE2J2, TRIR, SOAT2, COMMD7, IGDCC3, RINL, PRSS36, MSRB1, ARHGDIG, PABPC1, TIAL1, TMUB2, HSD17B6,
BOP1, MKRN1, DNAAF2, TMED6, ADAMTS2, GTPBP3, ISCA2, NIFK, APOC1, ZNF622, RPLP1, TMEM191C, FAM131C, FAM168B, RPL27A, SPRY2, NRIP3, KCNK4, IDH2, ZDHHC22, TEX54, SHISAL2A, RHBDL2, PI4K2B, MIGA1,
CAD, APTX, TNPO3, BUD31, SPMIP10, RPL36, DNAAF1, ECHDC2, ARRB1, SELENOT, PPP1R14A, NLRP12, ITGA7, SLC51A, NDRG1, SEZ6L2, MFSD2B, SPMAP2, HACL1, SNRPA, HAND1, HRAS

Decreased expression (763):
ABHD11, ABHD16A, ABRAXAS1, ACAP2, ACBD3, ACP1, ACSL3, ADGRB3, ADH5, ADSS2, AFAP1, AHSA1, AK2, AKAP7, ALDH9A1, ALG10, ALKBH5, AMFR, ANKRD12, ANKRD17, ANKRD66, ANKS4B, ANLN, AOPEP, AP3B1,
AP3M1, APIP, APPL1, ARCN1, ARF1, ARF5, ARFIP1, ARHGAP28, ARHGEF39, ARL13B, ARL6, ARL6IP1, ARMC10, ARPC1B, ARPC5L, ASDURF, ASTL, ASZ1, ATAD1, ATF6, ATG5, ATIC, ATP2B1, AUH, AURKC,
B4GALT5, B9D1, BAG4, BANP, BARX1, BBS4, BDKRB1, BFAR, BIN3, BIRC2, BLCAP, BLM, BLVRA, BMP15, BMP2K, BMPR1B, BMS1, BOD1, BRCA1, BRCC3, BRDT, BRIP1, BROX, BSCL2, BTBD10,
BTF3L4, BUB1B, C1orf35, C2CD5, C2orf42, C2orf69, C2orf76, C5orf63, C8G, CA1, CALM1, CAMK1D, CAMK4, CAMTA1, CAPN7, CAPZA2, CASK, CBX1, CCDC14, CCDC146, CCDC172, CCDC18, CCDC186, CCDC34, CCDC47,
CCDC69, CCDC73, CCDC90B, CCNB2, CCNDBP1, CCNYL1, CD160, CD164, CD164L2, CD226, CD300C, CD40LG, CD55, CDC42BPA, CDCA4, CDK2AP2, CEACAM20, CELF2, CENPF, CENPN, CENPO, CENPV, CEP164, CEP55, CEP57L1,
CEP95, CEPT1, CERS6, CETN3, CFAP97, CGAS, CGNL1, CHEK1, CHN1, CHODL, CHSY1, CIAO2B, CIT, CITED2, CKS1B, CLCC1, CLIP4, CLK1, CMC4, CMYA5, CNN3, CNOT4, CNOT6L, CNOT7, COMMD2,
COMMD3, COPB1, COPB2, COPRS, COPS8, COQ10B, COX10, CPA1, CPAP, CPEB1, CPSF2, CPVL, CREB3L4, CRYL1, CRYM, CSAD, CSNK1E, CTBP2, CTNNA2, CTPS1, CUL1, DAAM1, DAP3, DAXX, DAZL,
DBF4, DCAF8, DCBLD2, DCLK2, DCLRE1A, DCP1A, DCTD, DCUN1D1, DDB2, DEGS1, DENND6A, DGUOK, DHRS1, DHX57, DIAPH1, DICER1, DLGAP4, DNAH8, DNAJB4, DNAJC11, DNAJC3, DNAL4, DNM1L, DNMT1, DORIP1,
DPY19L2, DPYSL3, DSC3, DSTYK, DUSP12, DUSP14, DUSP23, DUSP7, E2F5, EBPL, EDRF1, EFCAB14, EHBP1, EHD4, EHF, EIF2B1, EIF4E3, ELMOD2, ELOVL5, EMP2, ENOX1, ENY2, EP400, EPB41L5, EPHA4,
EPN2, EPS8, ERBB4, ERGIC2, ERN1, ESCO2, ESR2, ESYT2, EXO1, EXOC4, EZH2, F13B, FAM110C, FAM13C, FAM241B, FARSB, FBXL17, FBXO28, FBXO43, FBXO8, FDX1, FER, FERMT2, FEV, FGD6,
FGF16, FHIP1A, FIP1L1, FMN2, FNBP1L, FNDC3A, FNTA, FOXO1, FXR1, G3BP2, GALNT9, GAS2L3, GCC2, GCFC2, GCK, GDF9, GGCT, GKAP1, GLIS1, GLT8D1, GNB4, GNG5, GNL2, GNPNAT1, GOLGB1,
GOLM1, GPATCH1, GPATCH11, GPATCH8, GPM6A, GPN2, GPR137C, GRAMD1C, GTF2A2, GTF2B, GYG1, HAMP, HAUS4, HDIP1, HEATR6, HECTD2, HELQ, HHAT, HIBADH, HIRIP3, HMCES, HMGCS1, HMGXB4, HOXA7, HPF1,
HS2ST1, HSBP1, HSDL2, HSF5, HSP90AA1, IBTK, ICA1, ICE1, ICE2, IFT43, IFT81, IGF2BP2, IL17C, IL20, IMMP1L, IMMT, INIP, INPP4B, INSIG1, INTS9, IPCEF1, IPO8, IPO9, IQCB1, ITGA6,
ITGA9, ITGBL1, ITPR2, JAG1, JAK1, KBTBD7, KBTBD8, KDELR2, KDM1B, KGD4, KIAA0586, KIF23, KIF3A, KLHDC2, KLHL13, KLHL14, KLHL8, KLK15, KPNA3, KRAS, KRT13, KRT20, KRT25, KTN1, LAMA2,
LAMB1, LAMTOR3, LAPTM4B, LCP2, LDHB, LEF1, LINGO2, LMAN1, LMBR1, LMO1, LMO7, LPCAT1, LPCAT2, LPIN2, LRP1B, LRR1, LRRC17, LRRC40, LRRC57, LRRC8B, LRRFIP1, LRRIQ3, LRRK1, LSM14A, LSM14B,
LY6E, MACO1, MACROD2, MAD2L1, MAGOHB, MAP2K1, MAP2K4, MAP4K5, MAPKAP1, MAPRE1, MARCHF6, MASTL, MAT2B, MATR3, MCEMP1, MCM4, MCU, MCUR1, ME1, MED21, MED22, MED27, MED30, MEI4, MEIS2,
MELK, MFAP2, MFAP3, MGST3, MIA3, MIER2, MINDY3, MKLN1, MLLT10, MMP12, MPHOSPH6, MPHOSPH8, MROH7, MS4A2, MSANTD3, MSH3, MSH4, MTFR2, MTHFD2, MTHFS, MTPAP, MYH15, MYNN, MYOC, NAA30,
NAA35, NAE1, NAGLU, NAP1L4, NATD1, NCAPG, NCAPG2, NCEH1, NCOA4, NDFIP1, NDFIP2, NDUFA10, NDUFAF4, NECTIN3, NEDD1, NEDD4L, NEIL3, NEMF, NFKBIA, NFRKB, NFXL1, NGLY1, NINJ1, NIT2, NLRP14,
NPC1, NPM2, NRN1L, NSF, NUDT5, NUDT7, NUF2, NUP37, NUP54, NUS1, OBI1, OLFM4, OOEP, OOSP1, OOSP2, ORC5, OS9, OSBPL5, OXCT1, P4HA1, PABIR1, PADI6, PAH, PAIP1, PAK1IP1,
PALM2AKAP2, PALS1, PAN2, PANX2, PAPOLG, PARD6G, PARP12, PATJ, PCBD1, PCBP2, PCDH15, PCGF1, PCID2, PDCD2L, PDE3A, PDHX, PECR, PEX13, PEX7, PFDN4, PHF20, PHF6, PHOSPHO2, PHTF2, PIAS1,
PIGF, PIGP, PIK3R1, PINX1, PKD2L2, PLAC8, PLAT, PLCE1, PLD1, PLK4, PNKD, PNPLA3, POFUT2, POLD3, POLR2C, POU2F1, POU5F1, PPIP5K2, PPM1B, PPP1R10, PPP1R12A, PPP3R1, PRDX1, PREX2, PRMT2,
PRSS48, PSEN2, PSENEN, PSMA7, PSMD1, PTER, PTHLH, PTK2B, PTPN21, PTPRE, PTPRN, QSER1, RAB14, RAB2A, RAB36, RAB3GAP1, RAB3GAP2, RAC1, RAD21L1, RAD50, RAE1, RALBP1, RASA4, RBM18, RCHY1,
RCN2, RDX, REXO2, RGS17, RGS2, RIBC1, RIN3, RIOK1, RNF114, RNF168, RNF185, RNF34, RNF38, RNF8, RORA, RPA3, RPGRIP1L, RPL17, RPS6KA5, RRAGA, RRM2B, RRP1B, RSL1D1, RSPO2, RTTN,
RUBCN, RUNX1T1, RWDD2B, RXYLT1, SARAF, SBDS, SC5D, SCAMP2, SCAPER, SCLT1, SCML2, SEC13, SEC61B, SECISBP2L, SELENOF, SENP1, SERPINE2, SF3B1, SF3B2, SFR1, SFT2D1, SH3BP2, SHLD2, SHMT2, SKAP2,
SLC17A6, SLC23A2, SLC25A48, SLC35A1, SLC39A10, SLC43A3, SLC45A3, SLC6A20, SLC9B1, SLC9D1, SLF1, SMC3, SMC4, SMCO2, SMIM11, SMIM14, SMIM30, SMOC2, SNRNP27, SNURF, SNW1, SNX9, SORBS1, SORBS2, SOX5,
SPART, SPAST, SPCS2, SPIRE1, SPTA1, SPTBN1, SRD5A3, SREK1IP1, SRPK1, SRPK2, SRPX, SRRM1, SSB, SSBP2, STARD3NL, STAU2, STBD1, STEAP2, STEAP4, STK31, STRN, STX17, SUB1, SURF4, SUV39H2,
SWI5, SYPL1, SYTL4, TACC3, TAF13, TAF3, TAF9B, TANK, TAOK3, TAX1BP1, TBC1D1, TBC1D15, TBL1XR1, TCAIM, TCEA3, TDO2, TDP1, TDRD12, TECTB, TENT5C, TERB1, TET3, TGDS, TGFB2, THBS4,
TIAM1, TIMELESS, TIMM21, TIPARP, TLR9, TM2D3, TM7SF3, TM9SF2, TMCC3, TMCO5A, TMEM128, TMEM176B, TMEM209, TMEM230, TMEM232, TMEM243, TMEM38B, TMEM50A, TNFSF11, TNN, TNPO1, TOR1A, TPGS2, TRAM1, TRAPPC2,
TRAPPC3L, TRIM15, TRIM59, TRIM75, TRMT11, TRMT112, TRPS1, TUBB3, TUSC1, TUSC3, TXNDC5, UBASH3B, UBE2D3, UBE2H, UBE2I, UCHL1, UHRF1, UNC50, UNC5C, UQCRC2, USO1, USP15, USP19, USP2, USP28,
USP30, USP7, USP9X, VGLL1, VGLL4, VIRMA, VMA21, VPS13A, VPS35, VPS50, VPS72, VTA1, VTI1A, WDR76, WHAMM, WNT7A, WRN, YBX3, YEATS4, YIPF5, YPEL5, YWHAZ, ZC3H3, ZC3H6, ZC4H2,
ZCCHC7, ZCCHC8, ZCRB1, ZMYND10, ZNF277, ZNF385B, ZNF618, ZNF655, ZNF664, ZNF692, ZNRF2, ZPLD1, ZUP1

Study: GSE149264, GSE149267
Link: https://rummageo.com/term-search?q=GSE149264,GSE149267
